Set: CPC006 HEPG2 6H-(-)-gallocatechin gallate-88.8
Species: Homo sapiens
Database: Enrichr library LINCS L1000 Chem Pert
Set type: genes differentially expressed after treatment with a drug or compound
Resource: https://clue.io/

Up-regulated or higher (50):
ADH5, APOE, HDAC6, NR0B2, ARID4A, CARMIL1, HSPG2, AKR1B1, UTP14A, WASHC3, SH3BP5, IFT122, ZNF787, AASS, ATP1B1, ZNF79, ZNF768, CLN3, NPHP4, SLC5A6, ZNHIT2, CEP85, KIF5C, FAM149B1, APOOL,
ABCA4, CA4, CCL5, C1orf35, AQP1, TBC1D1, ASIC2, ASB4, EIF1AX, CLEC11A, DHRS7, SYNGR3, ACO2, CLDN7, ZNHIT3, EHMT1, MBNL1, JPT2, ZNHIT6, NOX4, HTR5A, TNFAIP8, BAZ2A, MVB12B, ZNF783

Down-regulated or lower (27):
AKAP9, ICAM3, DPYD, APOE, KEAP1, CTNS, PSMD2, DPT, PPIG, CRYZ, ADGRB3, GTPBP4, ARMCX6, CHIC2, AGGF1, EMC9, BIRC3, NRP1, GATA2, ANK2, FGA, ACAT1, CCL22, ZNF821, BAD,
PTPRF, ATF7IP
